CRCGN015_MCF10A.TP53.M_24H:C01
Homo sapiens, Harmonizome dataset Carcinogenome Chemical Perturbation Carcinogenicity Signatures

tryptamine 100.0 um perturbation at 24 h in MCF10A.TP53.M (Carcinogenome)

Set type: small molecule perturbation
Association: gene-small molecule perturbation associations by differential expression of gene following small molecule perturbation
Measurement: gene expression by L1000 assay

Increased expression (69):
SNAP25, CNRIP1, STMN2, NUCB2, MAMLD1, BID, TIMM22, PCK2, TIPARP, SEZ6L, SLC12A5, NSG2, SNAP91, PPP1R13B, GABRA1, SLC2A6, KCNK3, TAGLN3, RPH3A, CARTPT, TAC1, SYN1, CHGB, BEX2, GNG4,
VGLL4, NMNAT2, RUNDC3A, ACTL6B, SLC25A13, ATP6V1G2, SCG2, SEMA6D, ATP1A3, INA, SYT1, TCTN1, SV2C, PDYN, INSIG1, GABRG2, SCG3, ASPHD1, SV2B, SNCB, PCSK2, TMEM35A, RFPL2, NGFR, NEUROD1,
TRIB3, PIK3CA, NEFL, MTM1, FRRS1L, SCN1B, ABCC8, SLC17A7, CPE, HMOX1, PRSS58, RAB6B, MOSPD1, AP3B2, ADCYAP1, SH3GL2, REEP1, PJA1, FGF14

Decreased expression (28):
- TARBP1 (tRNA guanosine 2 -O-methyltransferase TARBP1)
- ACOT9 (acyl-CoA thioesterase 9)
- TNIP1 (TNFAIP3 interacting protein 1)
- MRPS2 (mitochondrial ribosomal protein S2)
- ATF5 (activating transcription factor 5)
- CIAPIN1 (cytokine induced apoptosis inhibitor 1)
- CD58 (CD58 molecule)
- RPA3 (replication protein A3)
- NT5DC2 (5'-nucleotidase domain containing 2)
- BAG3 (BAG cochaperone 3)
- CHAF1B (chromatin assembly factor 1 subunit B)
- COTL1 (coactosin like F-actin binding protein 1)
- PNKP (polynucleotide kinase 3'-phosphatase)
- MRPL19 (mitochondrial ribosomal protein L19)
- MTERF3 (mitochondrial transcription termination factor 3)
- UFM1 (ubiquitin fold modifier 1)
- NPDC1 (neural proliferation, differentiation and control 1)
- IPO13 (importin 13)
- PLSCR3 (phospholipid scramblase 3)
- CHPT1 (choline phosphotransferase 1)
- PARP1 (poly(ADP-ribose) polymerase 1)
- ZNF274 (zinc finger protein 274)
- TRAPPC3 (trafficking protein particle complex subunit 3)
- PSMG1 (proteasome assembly chaperone 1)
- KNTC1 (kinetochore associated 1)
- UNG (uracil DNA glycosylase)
- SLC5A6 (solute carrier family 5 member 6)
- GLT8D1 (glycosyltransferase 8 domain containing 1)
